LJP006 MCF10A 24H-NVP-TAE684-3.33
Homo sapiens, Enrichr library LINCS L1000 Chem Pert

Set type: genes differentially expressed after treatment with a drug or compound
Resource: https://clue.io/

Up-regulated or higher (95):
- CFB (complement factor B)
- GSN (gelsolin)
- STC1 (stanniocalcin 1)
- GM2A (ganglioside GM2 activator)
- RARRES2 (retinoic acid receptor responder 2)
- MFAP5 (microfibril associated protein 5)
- REEP1 (receptor accessory protein 1)
- PNRC1 (proline rich nuclear receptor coactivator 1)
- TRIM8 (tripartite motif containing 8)
- ITGB4 (integrin subunit beta 4)
- HOXC6 (homeobox C6)
- IFI6 (interferon alpha inducible protein 6)
- FBLN2 (fibulin 2)
- RGS2 (regulator of G protein signaling 2)
- IGKC (immunoglobulin kappa constant)
- POLD4 (DNA polymerase delta 4, accessory subunit)
- CRIP1 (cysteine rich protein 1)
- H2BC12 (H2B clustered histone 12)
- PAM (peptidylglycine alpha-amidating monooxygenase)
- DNAJB2 (DnaJ heat shock protein family (Hsp40) member B2)
- PPL (periplakin)
- FADS1 (fatty acid desaturase 1)
- C1RL (complement C1r subcomponent like)
- MAN2B1 (mannosidase alpha class 2B member 1)
- F13A1 (coagulation factor XIII A chain)
- MUC1 (mucin 1, cell surface associated)
- CYP1B1 (cytochrome P450 family 1 subfamily B member 1)
- P4HTM (prolyl 4-hydroxylase, transmembrane)
- PPIC (peptidylprolyl isomerase C)
- PLIN2 (perilipin 2)
- MX1 (MX dynamin like GTPase 1)
- SPAG4 (sperm associated antigen 4)
- PAWR (pro-apoptotic WT1 regulator)
- PECAM1 (platelet and endothelial cell adhesion molecule 1)
- TMT1A (thiol methyltransferase 1A)
- CHI3L1 (chitinase 3 like 1)
- BCL6 (BCL6 transcription repressor)
- RARRES1 (retinoic acid receptor responder 1)
- CBLB (Cbl proto-oncogene B)
- YPEL5 (yippee like 5)
- CFH (complement factor H)
- BNIP3L (BCL2 interacting protein 3 like)
- CD55 (CD55 molecule (Cromer blood group))
- TSC22D3 (TSC22 domain family member 3)
- SOX4 (SRY-box transcription factor 4)
- NR4A2 (nuclear receptor subfamily 4 group A member 2)
- SERPINF1 (serpin family F member 1)
- GLRX (glutaredoxin)
- NCOA3 (nuclear receptor coactivator 3)
- SYNE2 (spectrin repeat containing nuclear envelope protein 2)
- NDRG1 (N-myc downstream regulated 1)
- SH3BGRL (SH3 domain binding glutamate rich protein like)
- SYNE3 (spectrin repeat containing nuclear envelope family member 3)
- ANXA4 (annexin A4)
- LBP (lipopolysaccharide binding protein)
- PLA2G2A (phospholipase A2 group IIA)
- ZFP36L2 (ZFP36 like 2 zinc finger CCCH-type)
- ORAI3 (ORAI calcium release-activated calcium modulator 3)
- VCAN (versican)
- SCNN1A (sodium channel epithelial 1 subunit alpha)
- ZNF331 (zinc finger protein 331)
- FCGRT (Fc gamma receptor and transporter)
- FGB (fibrinogen beta chain)
- VNN1 (vanin 1)
- C1R (complement C1r)
- NCF2 (neutrophil cytosolic factor 2)
- ANXA5 (annexin A5)
- DCN (decorin)
- FOXO4 (forkhead box O4)
- DPYSL2 (dihydropyrimidinase like 2)
- C3 (complement C3)
- BTG1 (BTG anti-proliferation factor 1)
- CAPN1 (calpain 1)
- TXNIP (thioredoxin interacting protein)
- KRT19 (keratin 19)
- H2BC12L (H2B clustered histone 12 like)
- AZGP1 (alpha-2-glycoprotein 1, zinc-binding)
- FGL2 (fibrinogen like 2)
- MTSS1 (MTSS I-BAR domain containing 1)
- ANK3 (ankyrin 3)
- AHNAK (AHNAK nucleoprotein)
- KCTD12 (potassium channel tetramerization domain containing 12)
- GAS1 (growth arrest specific 1)
- RAB13 (RAB13, member RAS oncogene family)
- WBP1L (WW domain binding protein 1 like)
- PTK2B (protein tyrosine kinase 2 beta)
- TRIM22 (tripartite motif containing 22)
- LXN (latexin)
- TCF4 (transcription factor 4)
- APOD (apolipoprotein D)
- ITPR3 (inositol 1,4,5-trisphosphate receptor type 3)
- SEL1L3 (SEL1L family member 3)
- IGHD (immunoglobulin heavy constant delta)
- MVP (major vault protein)
- BBX (BBX high mobility group box domain containing)

Down-regulated or lower (40):
- GBP1 (guanylate binding protein 1)
- P3H2 (prolyl 3-hydroxylase 2)
- SRSF3 (serine and arginine rich splicing factor 3)
- CCNB2 (cyclin B2)
- NME1 (NME/NM23 nucleoside diphosphate kinase 1)
- SPP1 (secreted phosphoprotein 1)
- CD69 (CD69 molecule)
- STMN1 (stathmin 1)
- MRPS2 (mitochondrial ribosomal protein S2)
- ENO1 (enolase 1)
- SMAD1 (SMAD family member 1)
- LAPTM4B (lysosomal protein transmembrane 4 beta)
- SNAP25 (synaptosome associated protein 25)
- SERPINE1 (serpin family E member 1)
- PMAIP1 (phorbol-12-myristate-13-acetate-induced protein 1)
- CRISP3 (cysteine rich secretory protein 3)
- NIBAN1 (niban apoptosis regulator 1)
- TIMM13 (translocase of inner mitochondrial membrane 13)
- KIF20A (kinesin family member 20A)
- COTL1 (coactosin like F-actin binding protein 1)
- ATP1B1 (ATPase Na+/K+ transporting subunit beta 1)
- GINS2 (GINS complex subunit 2)
- NAP1L1 (nucleosome assembly protein 1 like 1)
- MYBL2 (MYB proto-oncogene like 2)
- DKK3 (dickkopf Wnt signaling pathway inhibitor 3)
- CD320 (CD320 molecule)
- PYCR1 (pyrroline-5-carboxylate reductase 1)
- APOBEC3B (apolipoprotein B mRNA editing enzyme catalytic subunit 3B)
- SPARC (secreted protein acidic and cysteine rich)
- CDC45 (cell division cycle 45)
- PHGDH (phosphoglycerate dehydrogenase)
- COL4A2 (collagen type IV alpha 2 chain)
- SRM (spermidine synthase)
- MALL (mal, T cell differentiation protein like)
- CXCL8 (C-X-C motif chemokine ligand 8)
- FOSL1 (FOS like 1, AP-1 transcription factor subunit)
- GNG11 (G protein subunit gamma 11)
- ADRB2 (adrenoceptor beta 2)
- IFRD2 (interferon related developmental regulator 2)
- PSAT1 (phosphoserine aminotransferase 1)
